Organism: Mus musculus (genes given as human orthologs)
Source: Harmonizome dataset GEO Signatures of Differentially Expressed Genes for Gene Perturbations
Set type: gene perturbation
Association: gene-gene associations by differential expression of gene A following perturbation of gene B
Measurement: gene expression by microarray

Increased expression (299):
ABCC5 ABHD3 ADAT2 AGRN AGT AIF1 ALDH1A1 ALDOA ALG14 AMPH ANO1 AOC3 AQP4 ARHGAP42 ASB6 ASGR2 ATAD1 ATP1B2 B2M BAP1 BCAT2 BTF3 C1QA C1QB C1QC
C3 C3AR1 CASP8 CCDC180 CCL2 CCM2L CCN2 CCNB2 CCT4 CD14 CD44 CD53 CD68 CD74 CD80 CD9 CDC25A CDH23 CDK5 CHERP CHI3L1 CKS2 CLEC10A CLEC7A CLN8
CLTA CNMD CNP CNTN3 COASY COL1A2 COL4A5 COQ2 CPLX3 CRYM CSF1R CSRP1 CST3 CST5 CTHRC1 CTPS2 CTSH CTSS CXCL13 CYB5D1 CYBA CYP4F12 DCBLD2 DCTN5 DDX3Y
DECR2 DGKK DHFR DLX3 DNAJA1 DNAJC25 DOK1 DOT1L DSTN E2F3 EDNRB EEF1B2 EGR1 EMC2 EMP2 EPM2A ERGIC2 EVA1A F3 FCER1G FCGR2A FETUB FEZ2 FGF7 FLYWCH1
FXYD5 FXYD6 GABRA6 GABRB1 GABRD GBP6 GFAP GGT6 GKN1 GP5 GPR158 GPR17 GRM5 GSTK1 GUSB H19 HACD4 HEXB HOXA5 HOXB5 HOXB6 HSD11B1 HSD17B4 HSPB1 HTRA1
HUS1 ID4 IFIT3 IFITM2 IFITM3 IFNB1 IFT172 IGSF3 IGSF6 IL18BP IL18R1 IL20RA IL20RB IL23A IPO11 IRAK4 JARID2 KCNE5 KCNIP3 KDM5D KRT14 KRT25 KRTCAP2 LASP1 LDOC1
LENG9 LETM2 LFNG LGALS3 LGALS9B LIMS2 LPL LXN LY6H LY86 LYPD6 LYZ MAG MAMDC2 MAOB MARS2 MATN4 MBD1 MBP MERTK MFAP4 MFSD6L MGAT5 MIA MLC1
MOBP MOG MPEG1 MPPED2 MS4A13 MSRB2 MTBP MTX1 MTX3 MYBPC3 MYL9 MYOC NCOR1 NIPAL3 NOP16 NQO2 NSUN6 NTSR2 NUDT19 OLFML3 OLIG2 OPRL1 OSMR OXSR1 P2RY14
P4HA2 PADI2 PAMR1 PCDHA11 PCP2 PDLIM2 PDLIM4 PFKFB3 PFKL PHLPP1 PIPOX PITPNA PLA2G12A PLA2G7 PLD2 PLEK PLEKHB1 PLEKHO2 PLIN2 PLP1 PPM1B PRKACB PROM1 PRPH PRSS55
PTBP1 PVALB RAB13 RASGRF1 RASSF6 RBKS RCN3 RDH5 REEP6 RGS8 RHOJ RNASE4 RNF135 RNF148 S100A3 S100A4 S100B SAMD12 SAT1 SAXO2 SCRT2 SCYL2 SEH1L SEMA4G SEPTIN8
SERINC5 SERPINE1 SERPINH1 SLC11A1 SLC12A3 SLC25A18 SLC25A46 SLC2A6 SLC43A3 SMAP2 SMARCD3 SMARCE1 SNCG SNX7 SPATS2 SRBD1 SSH1 SST STON1 SYDE1 SYT12 TAC1 TAGLN THBS1 TIMM23
TIMP1 TIMP3 TMED4 TMEM151B TMEM176B TMEM41B TOMM7 TRAIP TREX2 TRIL TRIM2 TRIM40 TSPAN4 TST TXNDC15 TXNIP TYROBP UBR5 UPP2 USF1 VWF WNT4 ZBTB4 ZNF282

Decreased expression (173):
IDI1, ZIC2, AQP1, ZC3H6, OSBPL6, TRARG1, TTR, HTR2C, OTX2, VGLL4, SNW1, CLNS1A, ARPC3, TAT, FTMT, GP9, DVL2, PCSK5, ZNF207, PYROXD1, CLIC6, IFT38, MUC5B, OGN, JAG1,
KCNJ13, LBP, MRPL39, GNRHR, ISLR2, GYS1, ALAS2, GAS2L3, TAF15, CSTB, TLE4, PITPNM3, CASP8AP2, NEUROD6, CYP3A5, DPP6, CDH5, MAT2B, SMYD1, PCDHB14, NOL11, NR1I3, RRAGA, ABCB4, CHTF8,
TBL3, SLC9B1, PCDHB15, PCDHB16, PRR15L, PRDX3, ADAT1, PIP4K2C, HDAC5, KLC2, KIAA1614, LTB4R, CALML4, PDE11A, SPIC, SHROOM2, CLEC12B, NUP42, SLC4A2, ALOX5AP, TMEM72, TIGD5, MTG1, MTDH, CLSTN2,
YPEL2, LRRC46, ZSWIM3, DOCK7, CPSF3, LGALSL, TMEM39B, PWP1, SYT4, PCID2, SOSTDC1, POLR1B, ZBTB48, LRRC23, KRTAP26-1, PPP1R3B, EIF2S3, KCNE2, TMEM126A, NUB1, MAB21L2, ARHGAP25, TKTL1, GREM1, ANAPC11,
DYDC1, PRSS12, SERTAD1, SIX6, ANGEL2, CARS2, SPIRE1, EHD3, RALGAPA1, GTF3C4, CPTP, ZNF616, FOLR1, SRP14, DNAJC5B, MPST, SFT2D1, AMHR2, EFEMP2, WDR86, STARD10, NT5C1B, MMRN1, COX7A2L, MGP,
LRRC18, GCLC, FXYD1, HCRT, PLAGL2, TSKS, EPCAM, PI4K2A, NEUROG2, MOXD1, LOXL4, PJA2, RPS18, ABL2, LRRC56, TULP2, RALB, ATE1, ATP1A1, MCFD2, RAX, PLA2G10, MIDN, XRCC6, PCDHB11,
PDGFRA, MTM1, GNAZ, ILDR2, DOK2, PHLDA3, ASXL2, CELF3, PRPF38A, MTHFD2L, PODXL2, GMPPB, BMP15, PPIP5K2, SEMA4B, HEBP1, CCDC92, CRLF2, TRPM6, SMAD4, BRWD1, RAB5C, PMPCB

Gene list: CSTB_KO_GSE47516_18_mouse_brain (P7 cerebellum, P30 cerebellum, cerebellar granule cells)
Study: GSE47516
Link: http://www.ncbi.nlm.nih.gov/geo/query/acc.cgi?acc=GSE47516
